# GSE241108 1 V 0 SULFASALAZINE HUMAN

Organism: Homo sapiens
Source: Enrichr library RummaGEO DrugPerturbations 2025
Set type: genes differentially expressed after treatment with a drug or compound
Resource: https://rummageo.com/

Up-regulated or higher (858):
TUFM, TMEM147, MELK, FGFBP1, INTS5, CFL2, PRKDC, FN1, REXO2, GSPT1, MTARC1, NADK2, NDC80, CLPTM1L, BCCIP, FOXO1, DSCC1, GCNT1, PEX5, PEA15, SYNCRIP, UTP20, SLC1A3, TEX2, KPNA2,
SLC3A2, ID1, NDUFAF2, COG2, GARS1, BRCA1, GLYR1, APPL1, BUB3, NOP58, ATP6V1A, EIF2AK4, SLC19A1, RMI2, AARS1, URB2, SEC23A, PAFAH1B2, RPL22L1, SNRPF, KIF1C, ARHGAP18, PRKD3, KIF15, PRDX3,
HSP90AB1, LHFPL6, MCCC2, SLC16A1, PNO1, CHD4, AP2B1, NOLC1, ECI1, PNN, GRK6, TCF19, PFAS, NSD2, STIL, CDCA2, NAT10, ECT2, CLIC4, TEAD4, NUDC, WDFY1, ANLN, CHD7, RUBCN,
WEE1, ANXA5, TRIM25, PTGFRN, PALS1, RPL7A, KARS1, KIF2C, SRPRA, JPH1, DNAJC11, RUFY2, RPS19, CDK14, CENPF, PRKAG2, HAUS7, TUBA1C, SACK1D, QTRT2, G3BP1, ESRP1, TUBA4A, RRP12, SCAMP2,
LTN1, PDGFC, LSR, CTNNA1, TMEM192, LAMB1, GMNN, MAT2A, ABCF3, SHROOM3, HDGF, NUSAP1, TMED2, NUP98, NF2, UHRF1, WDR59, SIGMAR1, CAPN2, CLSPN, SLC25A5, LPAR1, VRK1, NUAK2, CDV3,
TOPBP1, SPECC1, KRT8, C2CD4A, FKBP4, YARS1, RBM19, PYCR1, CDC25A, RPLP0, RAD21, IPPK, EEF2, FJX1, CCN3, RSAD1, EIF4A1, RAVER1, UTP15, NPEPPS, RFC2, CTNNB1, SPDL1, XRCC2, INTS9,
STRN, METTL8, CBX3, ISG20L2, CIP2A, MYBBP1A, AGPAT5, UCHL5, RTCB, DEPDC1, GNL3, EBNA1BP2, TSR1, TMBIM6, NCAPH, PUS7, THBD, ENO1, SEC61A1, DDX46, TXLNG, ADI1, KIF18B, SEH1L, NOP14,
CCDC77, RBL1, ATMIN, AHSA1, ACOD1, DHX9, AGTPBP1, PIGW, KIF14, UAP1, MCM4, EIF5, ZNF440, POLR3G, NOP56, CD2AP, RPS6, TUBB, NAV2, TMA16, QKI, ATG3, PDE7A, C11orf58, GRSF1,
DKC1, DEPDC7, HNRNPD, KLHL15, SPOPL, ARL6IP1, PPIH, MTOR, RPL29, CHD1, PTMA, ATF3, M6PR, DNAJB6, CDK2, SLC7A1, ANXA3, ACTG1, AUNIP, SRPK1, STMN3, NUP153, DHX33, MTHFD1, WWC2,
TAGLN2, CAV1, NUP35, BARD1, ZNF367, RRM2, WDR3, NAA35, NAA30, CSE1L, ATG12, TBC1D30, PPRC1, CKS1B, ZNF530, DPP9, CLNS1A, KRT18, MCM7, MPRIP, CDC23, SAFB2, HDLBP, MRPS30, EXTL3,
SEPTIN8, THBS1, RBMX, PA2G4, NUP160, HADHA, NCBP1, C1QBP, SRSF2, USO1, TOR1AIP2, ZFP36L1, ATP1A4, LRRC59, CEBPD, EIF3M, RACK1, SULT1E1, NDUFV1, VDAC2, CCT4, HNRNPU, RNF141, RHOD, ATIC,
ROCK1, RPIA, HNRNPA1, H2AZ1, NPM3, NOM1, NUP205, SOAT1, EZR, ACOT9, TGOLN2, GTF3C2, DSE, TUBB6, LONP1, CDK5RAP1, SNRNP40, ANAPC15, MTDH, RAB11FIP1, AHCTF1, EIF5AL1, PDLIM1, PLS3, RASAL2,
CRTAP, DHRS11, KLHL23, SF3B3, FAM53C, PUM3, JUN, SLC7A5, CANX, RCN1, BMS1, EIF5B, MIS18A, TRIP10, TCOF1, MGME1, UBQLN4, GET4, PLP2, SHCBP1, NUP155, DSEL, RPN1, C19orf33, MSH6,
SLC25A13, USP7, TBC1D4, DCTPP1, LAMC1, MYO9A, LETM1, XPO1, LASP1, PPM1G, DUSP5, GOLT1B, CDCA3, YTHDF1, HSPH1, PDCD11, LAMA1, MTMR6, YES1, ARHGAP19, DYNLL2, TIMP3, ABCE1, TPM1, NAA50,
DARS2, PKN2, BZW2, GPRIN1, WDR46, RPL8, ACADM, SKIC3, SYPL1, NCAPD3, DDX18, MED12, YWHAQ, RRAS2, FKBP5, ATAD2, LRRC47, SLTM, HSP90AA1, EXO1, JPH2, BRI3BP, ZNF274, TTLL12, SCO1,
AFAP1L1, MARS1, ZBTB18, TAB2, ANP32A, YWHAH, MRPS6, NIN, GEMIN5, LSG1, COTL1, NUP58, DHFR, PABPC4, DNAJC2, CMSS1, RHBDF2, DAG1, SERPINH1, KIF23, SORD, DIAPH3, ALOX5, SGPP1, SPARC,
PLEKHM2, IPO7, CDCA8, SND1, KTN1, MRPL15, PLK4, RFC4, AK2, PSMF1, DSN1, RAPGEF2, TFRC, ARL13B, PCLAF, ANKRD13A, EFTUD2, AURKB, CEP55, ZFAND3, SLC39A3, GATAD2A, JADE3, TOP2A, PRKCSH,
RNPS1, SRSF7, TRAPPC4, COPRS, CCNG1, PTGES3, GALNT3, FEN1, GEMIN4, TTLL4, RNASE1, TCP1, EIF3G, TASOR2, MAP3K4, ATL3, CDT1, FKBP1A, CEP83, DRAM1, NDC1, HUNK, MNS1, HNRNPDL, DSG2,
CDC27, UNG, RRM1, NME1, RPL3, CYB5B, IQGAP3, NOL11, EXOSC9, MORC4, TPD52L2, PLK1, MCM10, PRMT1, TEX261, IGFBP3, SMARCC1, CGN, SSR3, STX3, MRPL11, HNRNPL, CDC20, PLAGL2, ASF1B,
MKRN1, PEBP1, EEF1B2, GINS2, CASC3, RBM12, ITGA6, MRPS5, RB1, SAAL1, CTSC, POLD3, PRDX5, EIF3C, TOMM40, MCM3, PPP2R1B, ENAH, DTL, BLM, RBM25, FANCD2, HACD3, TMEM109, AKAP1,
EIF3B, LARS1, C6orf62, NME2, ARIH2, SRSF1, SERP1, RABL3, SLC29A1, COL4A1, PGM1, IARS1, PRKCH, CYTH3, NAA25, CDC42SE2, CDKN3, LAS1L, TEDC2, ERI1, RBM47, IMPDH2, LIMA1, LMNB1, CHAF1A,
DDX23, LMNB2, HMCES, ABTB2, GNPNAT1, EIF3D, SMPD4, CDK4, CNOT12, GPAT3, EIF2D, QSOX1, E2F4, IPO4, UTP18, KNL1, LITAF, DHTKD1, CHRNB1, PEX19, SMYD2, EPGN, CENPP, CDCA7, EI24,
KHSRP, CDC42EP1, PAK1IP1, ATP6V1B2, LAMA4, MRPL19, TTPAL, IPO9, CD55, ITGB1, ARPC5L, VKORC1, NAP1L1, PRPF4, GFM1, LRPPRC, METTL16, CCNA2, GLRX5, OTUD1, NEDD4, FGF13, TTC13, CENPA, IL6R,
MAL2, COLGALT1, DCLRE1B, TXLNA, TEAD1, LAD1, ANXA1, CAPN8, FAM81A, SNRPB, EEF1G, DIMT1, DIAPH1, SLC25A15, LRIF1, HNRNPAB, SUZ12, HADHB, CCDC86, ANAPC1, RAD51, TAF5, ANKRD52, BASP1, NAA15,
MAPK1, DNMT1, GART, POM121, TRIM16, CMTM6, JPT2, TIMM44, ZNF106, KIF4A, WDR12, TTC19, KPNB1, ATP5PB, MTHFD1L, APOO, ARL4D, COA7, IQGAP1, PRMT3, RHOG, TRIP13, FLII, CCNB1, DUT,
SH2D4A, CDK6, GFUS, RRP1B, NSUN2, S100A10, ADISSP, HMGA1, MAP3K9, RPL19, UBE2C, MCMBP, RIMKLB, GMPS, RRS1, POLE3, TGM2, SFXN4, UBE2E3, AEN, RORA, YRDC, ATP2B1, SCGB1D1, HSPA4,
TXNDC16, RANBP1, DONSON, SNX3, PTCD3, CAVIN1, ARFIP1, FIRRM, HSPA9, TMX2, CFH, NEK4, COPS3, NEK9, GLO1, PAICS, MRTO4, CDC34, SLC39A14, TMEM161A, PHB1, UXT, IL1RAP, POLR1G, PARP1,
PVR, EML1, BUB1B, ACO1, SNRPB2, PRPS2, POLA1, PABPC1, HYOU1, ATP5MC2, PAPOLA, DDX56, ATP5F1B, BCAP29, CTNNAL1, NARS2, HSPA4L, POFUT1, TARS1, TYMS, E2F7, MYH9, APLN, ZNF714, RACGAP1,
FIGNL1, TRAP1, CNPPD1, TMEM198, DHX37, TENT4A, H1-0, JAK1, ETF1, MND1, RAI1, MAP3K3, MRPL3, KCNH8, C4orf46, EIF4EBP2, COASY, CPA4, MYO1E, POLR1B, VCL, PCNA, STAT3, BIRC5, PREPL,
RPS27L, XPO5, RPL15, PRC1, URB1, SRP68, MRPL37, MEST, NUP188, EIF2A, RPL13A, NPM1, RAD51AP1, F3, NDRG3, EFNB2, TNFRSF12A, CDC37, C8orf33, TTF2, UTP14A, JPT1, TSEN34, TUBA1B, GDAP1,
THAP4, RFWD3, DEK, WBP11, MPZL3, RCC2, HSPA8, LSM4, DNAJA3, EIF3L, PYGL, EIF3A, SLBP, KRT17, BAZ1A, DDX10, TIMELESS, CCNYL1, SETD7, EPRS1, ENTPD7, TK1, IER5L, CSRP1, OTUD4,
SWAP70, ORC6, NPR2, SHMT2, PMVK, WDHD1, MFN2, ITPRIPL2, SCEL, CHCHD3, PPIF, ZCCHC3, ATF4, LAMP1, NCAPG, TPX2, KLF6, SLC25A32, BLMH, MRPS16, IMPA2, TOP3A, GALNT1, GCFC2, RASSF8,
POLR1A, FYCO1, SMURF2, SUPT16H, TSLIG3A, RHOC, USP14, BUB1, POTEF, SGTA, IPO5, C11orf24, RPS8, FMNL2, BOD1, PAQR4, HDAC3, SEC23IP, VAMP3, PINX1, TOMM34, MBNL1, RANGAP1, STIP1, DEPDC1B,
XPO6, SSRP1, DNAJC5, BZW1, POLR2H, CDKN2B, PDXDC1, CEP57L1, MYBL2, NETO2, REEP3, SLC25A3, RIN2, HINT3, JAG1, PALM2AKAP2, TXNDC12, NIBAN2, NONO, UHMK1, HSPD1, TWNK, PPY, DCLRE1A, CLUH,
IFRD2, SF3B2, MLEC, DDX55, CHEK2, NASP, RPL14, ILF2

Down-regulated or lower (583):
ABAT, ABCA1, ABCA12, ABCA2, ABCB10, ABCC3, ABCG1, ABI2, ACCS, ACKR3, ACP5, ACSL3, ADAM8, ADGRF4, ADIRF, ADM, ADNP, AFF4, AFTPH, AGPAT3, AGR2, AHNAK2, AK4, AKAP12, AKR1C1,
AKR1C2, ALCAM, ALDH1A3, ALDH3A1, ANKFY1, ANKIB1, ANKRD40, ANTXR1, ANXA4, AP5M1, APMAP, APOD, AQP3, ARAP1, ARFGAP3, ARHGEF11, ARMC7, ARPP19, ARSD, ARSI, ASCC1, ATP6V0E2, ATP6V1C1, ATP6V1G1, ATP7A,
B4GALT1, BCAM, BCL2L1, BCL6, BIRC2, BMP5, BMPR1B, BNIP3, BTG1, BTG2, BUB1B-PAK6, C1D, C22orf23, C6orf120, CADPS, CAPN5, CAPNS2, CAPZA1, CARD11, CASK, CASP4, CATSPER1, CBX1, CCDC32, CCDC92,
CCND1, CCNG2, CCPG1, CD177, CD36, CD99L2, CDC40, CDC50B, CDH5, CDK5, CDKN1C, CEBPB, CEL, CELSR1, CEMIP, CERCAM, CERK, CERS4, CERS6, CFH, CGGBP1, CHMP2A, CHMP5, CHPF2, CILK1,
CLCA2, CLDND1, CLN8, CLSTN3, CMTM4, CNTN1, COL4A5, COL4A6, COQ10B, COQ8B, CORO1A, CORO1B, CORO2A, CORO2B, CPT1A, CRACR2B, CRELD1, CRISPLD2, CRK, CRLF3, CSNK1A1, CSNK1G3, CSNK2A2, CTSD, CUEDC1,
CUL7, CUL9, CUX1, CXADR, CYB5D2, CYP2B6, CYP2S1, CYP4F11, CYP51A1, DAAM1, DCAF5, DCAF7, DDI2, DDIT4, DDX6, DENND2A, DHRS3, DLGAP4, DLK2, DNAL4, DOCK6, DPP3, DPYSL2, DSC3, DSTYK,
DTX3, EFNB3, EGFL7, EIF4G1, ELF4, ENTPD6, EPHX1, ERC2, ERMP1, ERO1A, FAM110C, FAM111A, FAM174B, FAM219A, FAM3C, FAR1, FBXO27, FBXO34, FBXO41, FEM1B, FGF1, FGFR2, FGFR3, FILIP1L, FLRT2,
FLRT3, FNDC3B, FOXA1, FRY, FSD1, FUNDC1, FUT3, FUT8, FXYD3, FYB1, FZD10, G3BP2, GABRP, GATA3, GDA, GDF15, GDPD5, GGT6, GLTP, GNAI1, GNAQ, GNPDA1, GOT2, GPCPD1, GPR107,
GPR137, GPRC5B, GPRC5C, GPX2, GRAMD4, GRN, GTF2A1, GTF2IRD2B, H2BC5, H3-3B, HAGH, HAP1, HID1, HIF1A, HILPDA, HIPK1, HLA-A, HOXA1, HOXA3, HOXB7, HPS3, HS2ST1, HS6ST2, HSD17B4, IDS,
IGFBP5, IGSF3, IP6K2, ITGB8, ITM2C, JDP2, KCNJ2, KDM3B, KDM4A, KDM5C, KIAA1143, KIAA1217, KIF13A, KIF2A, KIF3C, KIF5C, KLF9, KLHDC10, KLHL2, KRT15, KRT19, KRT5, LANCL1, LARGE2, LEMD3,
LFNG, LGALS3BP, LGALS4, LGALS8, LGR4, LIMCH1, LIPK, LMLN, LMO7, LNPEP, LRATD1, LRIG1, LRP10, LTBP3, LTBP4, LZTS1, MAGED1, MAGED2, MALL, MAMDC2, MAN1A1, MAN2B2, MAOA, MAP3K12, MAP4K5,
MAPRE3, MARCKS, MARK4, MAT2B, MBOAT7, MCF2L2, MEGF8, MEIS2, MEIS3, MESD, METAP2, METTL9, MFSD6, MGAT4A, MICAL1, MRC2, MSN, MUC20, MXD4, MXRA5, MYADM, MYO15B, NAALADL2, NAGK, NBDY,
NBPF12, NCEH1, NCKAP5L, NCSTN, NDUFS5, NEDD9, NFATC4, NGFR, NIPSNAP1, NLK, NPNT, NR2C2, NRP1, NSMF, NSRP1, NT5E, NUAK1, NUCKS1, NUP50, NXPE3, OLFML2A, OSTF1, OSTM1, P2RY2, P2RY6,
P4HTM, PACSIN1, PAIP2B, PANX2, PAPSS1, PARP11, PATZ1, PCYOX1L, PDCD4, PDE3B, PDGFD, PDGFRL, PDHA1, PDPK1, PGAM4, PHF21A, PIGV, PIK3CB, PIK3IP1, PIK3R3, PIP4K2B, PITPNB, PKP1, PLAT, PLAU,
PLB1, PLCB1, PLEKHA3, PLEKHB2, PLEKHG1, PLSCR3, PMEPA1, PNRC1, POLDIP3, POLR2M, PPM1A, PPM1K, PPP1R10, PPP1R2, PPP4R2, PRKCA, PRKD2, PROCR, PROS1, PRPF38B, PRSS22, PRSS23, PRXL2A, PSCA, PSD3,
PTAR1, PTHLH, PTK6, PTMS, PTPRA, PURB, PXDN, PYCARD, QNG1, RAB15, RAB1A, RAB25, RAB26, RAB3D, RAB40B, RABEP2, RAD23B, RAD50, RAP2B, RASGRF1, RBMS1, RBPJ, REEP6, RFX5, RGL2,
RGL3, RIMBP3, RINL, RLF, RLIM, RMND5A, RNF11, RNF139, RNF144B, RNF215, RNF217, RNF44, ROBO1, RP1L1, RPN2, RTF1, SAMD4A, SAMTOR, SBF2, SCD, SCNN1A, SCPEP1, SDC1, SEC22C, SEC24D,
SEC61A2, SEL1L, SEMA3A, SEMA3C, SEMA3F, SEMA4B, SERBP1, SERINC1, SERPINF1, SERPINF2, SESN1, SESN3, SEZ6L2, SH3BGRL3, SH3BP5L, SH3PXD2B, SHC1, SHISA4, SHROOM2, SLC11A2, SLC12A9, SLC16A14, SLC16A5, SLC1A1, SLC20A2,
SLC22A23, SLC2A1, SLC2A6, SLC35E2B, SLC36A1, SLC43A2, SLC47A2, SLC52A3, SLC67A1, SLC6A6, SLCO3A1, SLITRK6, SMIM13, SMOC1, SNX13, SNX29, SNX31, SORCS2, SORL1, SORT1, SOS1, SOX12, SOX2, SOX4, SPATA20,
SPDEF, SPINT1, SPRING1, SPTSSB, SRSF8, ST14, ST3GAL4, ST3GAL5, SULF2, SUMF2, SUN2, SUSD2, SUSD4, SYNPO2, SYT1, SYT15B, SYTL2, TAC4, TACC1, TACC2, TBL1XR1, TCAIM, TCEA1, TCEA2, TDG,
TECPR1, TFAP2C, THBS2, TINAGL1, TJP3, TKFC, TLE4, TLE5, TLE6, TM7SF2, TMC4, TMC6, TMED4, TMED9, TMEM132A, TMEM154, TMEM156, TMEM245, TMEM63B, TMEM9, TMPRSS4, TMT1A, TMX4, TNFRSF19, TNFSF10,
TNFSF13, TNNT3, TNRC6B, TOB1, TP53I11, TP53INP1, TP63, TPRA1, TRAK1, TRIB1, TRIM2, TRIM23, TRIM41, TRIM44, TRMT112, TSPAN1, TSPAN14, TSPAN6, TTC17, TTC39A, TUBA1A, TUBG2, UBE2H, UBE4A, UCP2,
UEVLD, UFM1, UGDH, UNC45A, UPK2, USP22, USP39, UST, VAPA, VAV3, VEGFA, VGLL4, VMAC, VPS4B, VSNL1, WBP1, WDR54, WIPI1, WNT10A, WNT6, WNT7A, YEATS4, YPEL3, ZC3H6, ZDHHC5,
ZFP1, ZKSCAN2, ZMAT3, ZNF217, ZNF365, ZNF428, ZNF629, ZYG11B

Study: GSE241108
